# CPC013 HA1E 6H-BRD-K82492171-10.0

Organism: Homo sapiens
Source: Enrichr library LINCS L1000 Chem Pert
Set type: genes differentially expressed after treatment with a drug or compound
Resource: https://clue.io/

Up-regulated or higher (78):
ITGB1BP1 KLHL26 TM4SF1 IGKC ENTREP3 LSM14A GJD2 NPY PRNP ALDH3A1 INHBE TANC2 PPFIBP2 NPRL3 CBLL1 LDLRAP1 MLX ANO10 PRKD3 DUSP6 TCF12 NFIB ZNF83 POU3F2 CEBPZ
ITGA2B TALDO1 NPHS1 SOS2 ERG28 HUS1 IL17RC ZFAND5 KBTBD2 LY75 RASA1 YRDC HACL2 ICAM2 PRDM5 ASAP2 PTPN21 TGOLN2 L1CAM ZNF821 PPIA SERPINA6 PLCE1 NRP1 MFNG
NEUROD6 SYNRG HNRNPA3 MS4A12 CCNB2 ITGA8 HSPG2 HMGA2 ALMS1 BAG3 MYO10 HUNK JUN COCH CEP104 SMC3 PWP1 AXIN1 SCRN1 NPHP4 PRR14 GJB3 ALOX5AP TCF20 ARID4B
BMP3 NRL PATJ

Down-regulated or lower (41):
ADGRB3, AIMP2, AJAP1, AMZ2, AP1M2, AP3S2, APOL5, AQP1, ARL3, ARL4D, ASIC1, ATP2A3, BTC, CAMKK2, CCL13, CD84, CENPM, CEP135, CEP83, CIB2, CLEC4M, CREBBP, DNAH3, DNAJC22, DNAJC4,
EEF1D, EHD1, EPHB1, ESRRA, ESS2, GATA3, GGA1, GOLPH3L, HAGH, HSPA13, IKBKE, ITM2B, PRSS23, PSMC6, TIMELESS, TOP2A
